Econazole_SW 1088
Homo sapiens, Harmonizome dataset Tahoe Therapeutics Tahoe 100M Perturbation Atlas

Econazole perturbation in SW 1088 cell line (Tahoe Therapeutics)

Set type: drug perturbation
Association: gene-drug perturbation associations by differential expression of gene following drug perturbation
Measurement: gene expression by RNA-seq

Increased expression (100):
- NDRG1 (N-myc downstream regulated 1)
- ERRFI1 (ERBB receptor feedback inhibitor 1)
- ZNF292 (zinc finger protein 292)
- TMEM59 (transmembrane protein 59)
- PRRC2C (proline rich coiled-coil 2C)
- AMPD3 (adenosine monophosphate deaminase 3)
- FHIP1A (FHF complex subunit HOOK interacting protein 1A)
- RAB8B (RAB8B, member RAS oncogene family)
- DSCAM (DS cell adhesion molecule)
- NUP58 (nucleoporin 58)
- ETS1 (ETS proto-oncogene 1, transcription factor)
- KIF14 (kinesin family member 14)
- ZMIZ1 (zinc finger MIZ-type containing 1)
- YWHAG (tyrosine 3-monooxygenase/tryptophan 5-monooxygenase activation protein gamma)
- UGCG (UDP-glucose ceramide glucosyltransferase)
- ABI1 (abl interactor 1)
- ANLN (anillin, actin binding protein)
- FAM13A (family with sequence similarity 13 member A)
- SYNGAP1 (synaptic Ras GTPase activating protein 1)
- NEDD4L (NEDD4 like E3 ubiquitin protein ligase)
- IRF1 (interferon regulatory factor 1)
- ERO1A (endoplasmic reticulum oxidoreductase 1 alpha)
- PRKRIP1 (PRKR interacting protein 1)
- WNT5A (Wnt family member 5A)
- CUL4B (cullin 4B)
- ACBD3 (acyl-CoA binding domain containing 3)
- YBX1 (Y-box binding protein 1)
- PLOD2 (procollagen-lysine,2-oxoglutarate 5-dioxygenase 2)
- CARD16 (caspase recruitment domain family member 16)
- ROBO2 (roundabout guidance receptor 2)
- EPCAM (epithelial cell adhesion molecule)
- WTAP (WT1 associated protein)
- LUC7L3 (LUC7 like 3 pre-mRNA splicing factor)
- IER2 (immediate early response 2)
- SGCE (sarcoglycan epsilon)
- USP53 (ubiquitin specific peptidase 53)
- PAPOLA (poly(A) polymerase alpha)
- AKAP10 (A-kinase anchoring protein 10)
- WDR45B (WD repeat domain 45B)
- GCLC (glutamate-cysteine ligase catalytic subunit)
- RICTOR (RPTOR independent companion of MTOR complex 2)
- EEF1AKMT2 (EEF1A lysine methyltransferase 2)
- RNF144B (ring finger protein 144B)
- SLC5A3 (solute carrier family 5 member 3)
- PARP4 (poly(ADP-ribose) polymerase family member 4)
- ANKRD33B (ankyrin repeat domain 33B)
- PLAUR (plasminogen activator, urokinase receptor)
- USP12 (ubiquitin specific peptidase 12)
- TWSG1 (twisted gastrulation BMP signaling modulator 1)
- FNBP1 (formin binding protein 1)
- NPTN (neuroplastin)
- SSBP1 (single stranded DNA binding protein 1)
- YWHAQ (tyrosine 3-monooxygenase/tryptophan 5-monooxygenase activation protein theta)
- ZBTB11 (zinc finger and BTB domain containing 11)
- ANKRD37 (ankyrin repeat domain 37)
- C1orf21 (chromosome 1 open reading frame 21)
- C1S (complement C1s)
- RNASE3 (ribonuclease A family member 3)
- GPBP1 (GC-rich promoter binding protein 1)
- CALR (calreticulin)
- BIRC3 (baculoviral IAP repeat containing 3)
- UBE2D3 (ubiquitin conjugating enzyme E2 D3)
- UPP1 (uridine phosphorylase 1)
- ATXN3 (ataxin 3)
- RABGAP1 (RAB GTPase activating protein 1)
- MORC3 (MORC family CW-type zinc finger 3)
- IL1B (interleukin 1 beta)
- CHURC1-FNTB (CHURC1-FNTB readthrough)
- PDK3 (pyruvate dehydrogenase kinase 3)
- RASA3 (RAS p21 protein activator 3)
- MMUT (methylmalonyl-CoA mutase)
- HMGA1 (high mobility group AT-hook 1)
- ATP9A (ATPase phospholipid transporting 9A)
- ORC4 (origin recognition complex subunit 4)
- RASA2 (RAS p21 protein activator 2)
- CSTPP1 (centriolar satellite-associated tubulin polyglutamylase complex regulator 1)
- IL1R1 (interleukin 1 receptor type 1)
- BIRC6 (baculoviral IAP repeat containing 6)
- CADM1 (cell adhesion molecule 1)
- ARID4B (AT-rich interaction domain 4B)
- RNMT (RNA guanine-7 methyltransferase)
- CYP51A1 (cytochrome P450 family 51 subfamily A member 1)
- MMP1 (matrix metallopeptidase 1)
- KDM6A (lysine demethylase 6A)
- MED15 (mediator complex subunit 15)
- SYT1 (synaptotagmin 1)
- GTF2A2 (general transcription factor IIA subunit 2)
- IGF2BP3 (insulin like growth factor 2 mRNA binding protein 3)
- LACTB (lactamase beta)
- CNTROB (centrobin, centriole duplication and spindle assembly protein)
- NPEPPS (aminopeptidase puromycin sensitive)
- ELP3 (elongator acetyltransferase complex subunit 3)
- RELCH (RAB11 binding and LisH domain, coiled-coil and HEAT repeat containing)
- BTBD7 (BTB domain containing 7)
- ATP1B1 (ATPase Na+/K+ transporting subunit beta 1)
- WASL (WASP like actin nucleation promoting factor)
- IRAK2 (interleukin 1 receptor associated kinase 2)
- GADD45B (growth arrest and DNA damage inducible beta)
- OXSR1 (oxidative stress responsive kinase 1)
- ZNF143 (zinc finger protein 143)

Decreased expression (100):
- COL6A3 (collagen type VI alpha 3 chain)
- FN1 (fibronectin 1)
- GAPDH (glyceraldehyde-3-phosphate dehydrogenase)
- VIM (vimentin)
- MT2A (metallothionein 2A)
- TIMP3 (TIMP metallopeptidase inhibitor 3)
- IGFBP3 (insulin like growth factor binding protein 3)
- F3 (coagulation factor III, tissue factor)
- ZC3HAV1 (zinc finger CCCH-type containing, antiviral 1)
- TMSB10 (thymosin beta 10)
- SERPINE2 (serpin family E member 2)
- PSD3 (pleckstrin and Sec7 domain containing 3)
- HSPA5 (heat shock protein family A (Hsp70) member 5)
- HLA-B (major histocompatibility complex, class I, B)
- TGFBI (transforming growth factor beta induced)
- CALU (calumenin)
- LOXL2 (lysyl oxidase like 2)
- POTEF (POTE ankyrin domain family member F)
- CDH13 (cadherin 13)
- HMGA2 (high mobility group AT-hook 2)
- GLIS3 (GLIS family zinc finger 3)
- LOC112694756 (uncharaterized LOC112694756)
- HSP90B1 (heat shock protein 90 beta family member 1)
- CD44 (CD44 molecule (IN blood group))
- PHLDA1 (pleckstrin homology like domain family A member 1)
- STC1 (stanniocalcin 1)
- COL1A2 (collagen type I alpha 2 chain)
- FTH1 (ferritin heavy chain 1)
- PDIA3 (protein disulfide isomerase family A member 3)
- COL6A1 (collagen type VI alpha 1 chain)
- MAP1B (microtubule associated protein 1B)
- TPM4 (tropomyosin 4)
- RTN4 (reticulon 4)
- NAMPT (nicotinamide phosphoribosyltransferase)
- FNDC3B (fibronectin type III domain containing 3B)
- COL6A2 (collagen type VI alpha 2 chain)
- PRSS23 (serine protease 23)
- CALD1 (caldesmon 1)
- MACF1 (microtubule actin crosslinking factor 1)
- AHNAK (AHNAK nucleoprotein)
- SEPTIN7 (septin 7)
- MYOF (myoferlin)
- GARS1 (glycyl-tRNA synthetase 1)
- COL5A1 (collagen type V alpha 1 chain)
- ACTG1 (actin gamma 1)
- SEMA5A (semaphorin 5A)
- LOX (lysyl oxidase)
- PTMA (prothymosin alpha)
- HLA-C (major histocompatibility complex, class I, C)
- RRBP1 (ribosome binding protein 1)
- TPT1 (tumor protein, translationally-controlled 1)
- TFPI (tissue factor pathway inhibitor)
- HSP90AA1 (heat shock protein 90 alpha family class A member 1)
- TMEM158 (transmembrane protein 158)
- NAV1 (neuron navigator 1)
- CDK6 (cyclin dependent kinase 6)
- RAI14 (retinoic acid induced 14)
- VCL (vinculin)
- PDLIM5 (PDZ and LIM domain 5)
- AKAP12 (A-kinase anchoring protein 12)
- MYH9 (myosin heavy chain 9)
- CYP1B1 (cytochrome P450 family 1 subfamily B member 1)
- NRXN3 (neurexin 3)
- HNRNPA2B1 (heterogeneous nuclear ribonucleoprotein A2/B1)
- CLIC4 (CLIC family member 4)
- HYCC1 (hyccin PI4KA lipid kinase complex subunit 1)
- HIPK2 (homeodomain interacting protein kinase 2)
- HLA-A (major histocompatibility complex, class I, A)
- LDHA (lactate dehydrogenase A)
- CAVIN1 (caveolae associated protein 1)
- DPYD (dihydropyrimidine dehydrogenase)
- ASAP1 (ArfGAP with SH3 domain, ankyrin repeat and PH domain 1)
- TPM1 (tropomyosin 1)
- DCBLD2 (discoidin, CUB and LCCL domain containing 2)
- HM13 (histocompatibility minor 13)
- UBR3 (ubiquitin protein ligase E3 component n-recognin 3)
- FTL (ferritin light chain)
- TAS2R14 (taste 2 receptor member 14)
- P4HA2 (prolyl 4-hydroxylase subunit alpha 2)
- ABLIM3 (actin binding LIM protein family member 3)
- ENO1 (enolase 1)
- CTNNA1 (catenin alpha 1)
- COL5A2 (collagen type V alpha 2 chain)
- TENT5A (terminal nucleotidyltransferase 5A)
- MEF2A (myocyte enhancer factor 2A)
- SERPINE1 (serpin family E member 1)
- SBF2 (SET binding factor 2)
- EXT1 (exostosin glycosyltransferase 1)
- ITGA2 (integrin subunit alpha 2)
- IMMP2L (inner mitochondrial membrane peptidase subunit 2)
- GBE1 (1,4-alpha-glucan branching enzyme 1)
- ARB2A (ARB2 cotranscriptional regulator A)
- ZMYND8 (zinc finger MYND-type containing 8)
- ELL2 (elongation factor for RNA polymerase II 2)
- DST (dystonin)
- AGAP1 (ArfGAP with GTPase domain, ankyrin repeat and PH domain 1)
- CDK13 (cyclin dependent kinase 13)
- SLC4A7 (solute carrier family 4 member 7)
- TOP1 (DNA topoisomerase I)
- TNS3 (tensin 3)
